# LJP005 MDAMB231 24H-withaferin-a-1.11

Organism: Homo sapiens
Source: Enrichr library LINCS L1000 Chem Pert
Set type: genes differentially expressed after treatment with a drug or compound
Resource: https://clue.io/

Up-regulated or higher (23):
SQSTM1, MME, E2F2, CD163, TMEM158, FTH1, AURKA, CHST2, CCL18, SCUBE2, HSPH1, KRT23, HMOX1, CYP1B1, SFN, NPL, SLC7A7, IL1R2, F13A1, GPM6B, TERF1, HSPA6, TXNRD1

Down-regulated or lower (19):
AKR7A2, COL1A2, COL6A3, HTRA1, IGFBP7, JAG1, NFKBIA, NR4A2, NRP1, OLFM4, OXA1L, PCNA, PLAT, PLSCR4, SEC23A, SERPINE2, TM4SF1, TSPAN6, ZMIZ1
